# Cell-essential genes in KYSE-520

Organism: Homo sapiens
Source: BioGRID ORCS
Library: Human CRISPR Library v.1.1 (CRISPRn, knockout, Cas9)
Format: Pool, negative selection
Genes scored: 17995
Analysis: BAGEL
Hit criterion: Score.1 (Bayes Factor) > 0.0
Study: Behan FM (2019), PMID 30971826

Genes with a Scaled Bayesian Factor (BF) greater than 0 were identified as fitness genes (hits) for this cell line in this CRISPR screen. The modified BAGEL analysis computed gene-level BFs by the sgRNAs by averaging them instead of summing them. A 5% FDR threshold was used.

Hits (1327):
RPS15 RPS14 RPS12 RPS11 RPL5 RPL37A RPL32 RPL31 RPL30 RPL3 RPL27A RPL26 RPL23 RPL21 RPL18A RPL17 RPL15 RPL13 RGPD6 RAN PUF60 PSMG4 PSMA6 PSMA2 PRPF38A
PRPF19 PRELID1 PRAMEF6 POLR3H POLR2K POLR2A POLD1 PLK1 PHF5A PHB2 PHB1 NUBP1 NPIPA5 SNU13 NCBP2 NARS1 MARS1 MAK16 MAD2L1 LSM7 LSM5 LSM3 LSM2 LCE1E KIF23
KIF11 HSPE1 HSPD1 HSPA9 H2BC7 H2BC3 GGTLC2 FAU FAM86B1 ESPL1 EIF4A3 EIF3B EIF1AX EFTUD2 EEF2 DHDDS DARS1 DAD1 CSE1L INTS11 CPSF3 CDK1 CDC27 BIRC5 BCL2L2-PABPN1
AURKB ATP6V0C ATP2A2 ARL2 ALG1L1P ZNF705D YARS1 WDR77 WDR33 VPS28 VPS25 VCP VARS1 UBL5 UBE2I UBA52 U2AF1 TRAPPC3 TOP2A THOC2 SRSF3 SRSF2 SRP54 SNRPG SNRPF
SNRPE SNRPD3 SNRPA1 SMU1 SF3B5 SF3B6 SF3A3 SF1 SARS1 RSL24D1 RPS8 RPS7 RPS4X RPS3 RPS23 RPS20 RPS19 RPS15A YRDC PSMD11 LYRM4 BANF1 NUTF2 H2AC14 TCP1
RACGAP1 RRM1 GINS2 RPA3 POLR3B CIAO3 POLR2G ATP6V1A PSMB4 IARS1 CKAP5 UBTF NOP16 SPOUT1 PES1 HAUS4 PSMC3 SEC61A1 EIF4E CCT3 SACM1L PAFAH1B1 UBIAD1 RRN3 GSPT1
ERCC3 DCTN6 RUVBL2 PPIA WEE1 SNRPD1 RPL8 GPN2 RPL11 LUC7L3 TRMT112 CCNK RANGAP1 NSA2 RBX1 GTPBP4 RBMX CLP1 INTS9 OSGEP NAA50 RPL36 TONSL GGPS1 NOP58
SF3B3 MDN1 COPB1 ECD SEC13 PSMB6 RPL10A POLR2D NUP155 RPL13A ERH DDX56 ATP6V1C1 SSU72 LSM4 TBCA HAUS3 POLR1F NAA38 PRIM1 RIOK1 EIF3A GPN1 GMPPB PRPF31
RPS21 PPAN CDK7 RPF2 H2BC15 MCM7 CDC37 SRSF1 RPLP1 NEDD8 HAUS1 LAS1L NIFK COPB2 SART3 ACTL6A MED6 SMC1A ABCE1 MFAP1 DDX54 IMP4 DDX49 POLR3A AAMP
RPL23A SOD1 IGBP1 DTL POLR2F PSMA3 TUBGCP4 SBDS HNRNPK EIF3D NUP50 GAPDH URB1 NUS1 TIMM13 NUF2 WDR12 ACTR1A PSMA7 ANAPC10 RAD51 PMPCB DDB1 RPL38 RCL1
ALG2 CDC23 DYNLRB1 EPRS1 NEDD1 GINS4 TBL3 ABCB7 TARS1 RPS5 RPL19 NCBP1 PPP1R12A MCM5 TRAPPC8 CHMP4B RCC1 PSMB5 PRPF38B POLR2B PPWD1 RPS28 UBE2G2 EIF2B2 ARIH1
DKC1 USP39 POLR2C MAT2A DHX37 NCAPD2 CDK9 NOL12 RRS1 CCT8 ANAPC1 CHMP2A RPA2 ERVW-1 MED20 ATP6V0D1 KAT8 NAPA COPS5 CDC16 TSG101 TSLIG1 BCAS2 TUBA1B PSMB2
UTP15 ISCU RPL7 CIAO2B KRTAP5-10 LTO1 CHMP6 GTF2E2 PLK4 CTDP1 HMGCR NVL NOL6 SNAPC3 MTREX RPA1 WDR43 NAT10 TRAPPC1 PRC1 CDC7 RPAP1 TSR2 MED31 ATP6V1B2
RSL1D1 BRF2 SRP19 SDE2 TUBGCP6 DDX47 UBA1 RPS16 RBBP4 PSMA1 RTF2 TBCD SRSF7 CRNKL1 EXOSC2 RPL24 POLR1B KPNB1 CDT1 SRBD1 PSMA5 DDX21 EIF2B4 PSMD6 XRCC6
VCY RBM17 EIF6 POLR2H POLD2 PAM16 TTC27 TBC1D3F NIP7 NOPCHAP1 RPSA QARS1 EIF3F UPF2 CHEK1 CTCF EEF1A1 ATR HAUS6 WDR75 RPL12 PNO1 PCNA DDX20 CCNH
PRMT5 COPZ1 PRPF4 AARS1 GPS1 SYMPK BOP1 KIN UXT MZT1 DHX8 GTF2B DDOST CPSF2 TOE1 POP1 CENPM GUK1 PRPF8 FARSB IREB2 SMC5 PPP1R10 DIMT1 MED11
GEMIN8 ANAPC4 PSMC2 TRIAP1 DHX15 LONP1 THAP1 PPP1R11 DBR1 WDR3 RPS18 RIOK2 SNRNP27 CDC20 OGT WDHD1 BYSL COPS2 RPL34 GTF2E1 NPLOC4 WDR18 CARS1 SNRPD2 SNRNP25
GINS1 XAB2 RPLP2 IPO11 NCAPG ACTR2 RPL35 RPS24 729574 RPS27A SS18L2 RFC5 ANAPC2 ALG11 PCBP2 COPE HCFC1 RPE MCM2 UFD1 MED28 XRCC5 USP17L5 PMF1-BGLAP TRNT1
PKMYT1 PCBP1 SNW1 BUB3 AQR KRR1 TTC1 EIF3I SMC4 YKT6 PDCD11 GRPEL1 ORC6 PRELID3B MED4 THOC5 WDR70 PRMT1 HEATR1 GARS1 POLR1H RPS13 DHX9 SPC25 CENPC
POLR2E PWP2 USPL1 PSMC6 SMARCE1 BRIX1 TAF6 ANKLE2 PPP1R8 RPL6 LCE1A NOL8 TRAPPC2 POLR3E TAF1B CHCHD4 DYNC1I2 LARS1 TNPO3 HAUS7 U2AF2 ALG14 RFC2 RARS1 BUD23
RAC1 TUT1 EXOSC9 COPS6 MCM3AP RPS2 PMF1 THOC3 EXOSC6 EIF2B3 TPT1 PHAX URB2 PPIL4 NUDT21 RRP9 CCT6A CDC123 DDX18 GNL3L ACTR10 CCNA2 PSMD12 RPL18 COPS4
RABGGTB COPA PREB GNL3 UTP6 DTYMK UTP25 RPL27 PSMD3 SF3A2 RPS9 RPL14 POLR1C EIF1AD CCT7 TOPBP1 YBX1 POLR3K NSL1 PSMB7 ATP6V1E1 RHEB NOL10 NKAP RPP38
SAP30BP SNUPN POLR3F CDC5L RRP1 EEF1B2 MAGOH ALYREF RFC3 STX18 AP2S1 SLC25A5 TXNL4A PSMB3 NUP160 CHAF1B NRF1 HNRNPH1 NOP56 USP5 DDX10 ZCCHC9 TUBGCP5 PPP1CB PSMA4
RUVBL1 DONSON DDX41 SGO1 CRCP ARCN1 NAA15 ERCC2 SF3A1 CENPW RBBP6 YJU2 PSMD4 CDC42 CAPZB SDAD1 PYROXD1 SLU7 PSMD2 MEPCE DDX23 TICRR RPL28 PRPF3 HAUS5
UPF1 INTS6 PAK1IP1 SMC6 WBP11 SUPT6H ATP6V1H RPL7L1 BUD31 POLR2L TPRKB FBXO5 TAF1C IMP3 ETF1 AK6 EXOSC4 CENPE WDR36 GEMIN7 POLA2 PFDN2 SAP18 RPL4 POLE2
ATP6V1D RRM2 SYS1 MYC GTF2A2 PLA2G10 MOB4 ALG1 CMPK1 CDC45 TBCB MTOR H2BC4 IFITM3 SUPT16H KANSL2 SON NUBP2 NOC2L RPL22 DUT SMG1 SNRNP70 MCM6 FCF1
NHP2 EFL1 EIF2B5 NDOR1 ILF3 MED27 HMGA1 H3C13 DYNC1H1 CSTF3 CCND1 POP5 PPP1R7 TUBGCP2 XRN2 INTS4 UBA2 TUBB CNOT3 SRSF10 NOL9 RFC4 BRF1 TFRC EXOC3
CLNS1A NOP10 ARFRP1 MRPS21 SRP68 POLR2I ATP6V1G1 LCE1F DMAP1 PSMD13 NGDN NUP43 RNF113A U2SURP DNAJA3 RBM14 EIF2S1 CTR9 INTS2 GPKOW SNRPB NCAPG2 MMS19 ELL LTV1
WDR82 TIMM9 EIF4A1 RIC1 H2AC17 FIP1L1 TTK TRIM48 ANAPC5 BCLAF1 GEMIN4 CENPK ATP6AP2 NOP2 NSF DDX11 RPS6 MAD2L2 RBM25 MPHOSPH10 BMS1 TELO2 NLE1 ICE1 TMA16
POLR3C SUPT5H SNAPC1 GTF3C2 HSCB SFPQ AP2M1 SF3B4 HNRNPL FXN ZC3H8 WARS1 NCAPH2 SPC24 UFC1 NUP214 RPS10 H2BC12 RABGGTA NOP14 SNRPC TXNL4B RNPS1 PSMG3 PDRG1
WDR7 TP53RK EXOSC7 RPTOR BARD1 CDC6 NOC4L CINP WDR73 RPLP0 GEMIN5 ZNHIT2 LSM6 SLC2A1 TIMELESS CPSF1 PPP2R1A KCMF1 GMPS DUXA TOP1 GTF3A ZNG1A MCRS1 ZMAT2
MYBBP1A DHFR2 TUBA1C SRFBP1 KRTAP5-6 KRTAP5-11 H2BC6 SAMM50 CTNNBL1 TSR1 TRAPPC11 PRR13 CCT5 THOC7 ABT1 LDHA NUP133 NRBP1 PSG2 INTS7 RGPD2 CDC73 SNAPC2 GABPA DDX51
MED21 BUB1B AFG3L2 ISG20L2 EIF2S2 AIFM1 UTP4 RPL35A GTF3C5 DHX33 PTPN11 AMD1 RNGTT HYPK NMD3 KARS1 RTCB HNRNPC TUBGCP3 SAE1 KRTAP9-4 NOL7 CDCA8 MMS22L SPDL1
RPF1 SRRT DSN1 PDCD7 RPL36A H2AC15 SCFD1 SRP9 TIMM44 CFAP298 TRIM49D1 CDK11A FSAF1 EXOSC8 AATF PGAM4 GTF2F2 SASS6 ELOB NUCLEOLIN ELOC COPS8 PSMD14 TOMM22 RNF4
HUWE1 GRWD1 ZNF207 POLR1A RBBP8 AHCTF1 SRSF11 TFIP11 COX20 RNF20 GFER NUDC CENPN DSCR4 PRP4K CACTIN HTATSF1 PRPF40A SNRNP200 DCTN5 GRB2 PRAC1 RAD17 H2BC9 CCT2
CCAR1 NUP153 ACTB POLA1 GEMIN6 AFG2A NUDT4 GOLGA6A RAE1 TRRAP SEH1L POMP TOMM40 PSMB1 ABCF1 DHX16 PPIL2 HAUS2 SSB ENY2 NSMCE4A EIF3CL RPL10 H2BC21 ATP6V1F
RPAP2 NSMCE2 INO80 PRKRA TAF1 DDX52 KRTAP5-1 PGGT1B CRCT1 SF3B2 DHFR ZPR1 DHX36 UBE2N IARS2 SETD1A TARDBP EIF3E TANGO6 NCAPD3 ZBTB17 ZNF407 CSNK1A1 RBBP5 TRAPPC5
FNTA CDC26 SPRTN ARGLU1 PNN FKBP9 URI1 GTF2H2C PDPK1 DNM1L METAP1 GNL2 DPY30 PPA1 H2BC13 FARSA NFYC TTI1 HMGCLL1 GTF2H1 SIN3A PISD CCDC59 H2BC11 POTEM
DNAJC17 HAPSTR1 KIF20A SPCS3 UTP11 TIMM10 MCM3 AVPR1A UBE2M SNAPC5 FDX2 PSMD1 CHMP7 RMP64 RRP7A WDR5 MVK UBA6 ARMC7 DDX46 SMS KRTAP9-6 POLE DYNLL1 SSRP1
TOR1AIP2 EXOSC5 BCCIP LSG1 POTEJ NAA20 SEM1 ZNF492 RPP21 LGALS9 GFPT1 DNAJB6 RRP15 TERF1 ITGB1 PRPF18 TPX2 H3-4 IPO7 PWP1 TUBG1 CWC22 GPI MASTL ZBTB11
UBB ACO2 RPP14 GPN3 NUFIP1 SMG6 DOHH ALDOA PPP1R2 KNL1 VPS37A FLII EXOSC3 LRRC37A3 GBF1 INCENP NUP98 NAA10 NSMCE3 FAF2 OPA1 MTBP AFG2B TOP3A NUP205
NACA RPAP3 SLC39A7 H2AB1 SKA1 DDX27 SRP72 EIF5 CEBPZ BET1 TAF10 IFNL2 KRTAP21-1 ECT2 ORC4 KRTAP5-3 TTI2 MAX TTF1 AKR1B15 ELAC2 H2AC4 H2AC16 SPRR1B CHERP
SLC9B1 ATP5MG MED17 RACK1 RTF1 USP10 UBE2L3 MCM10 SLC35B1 TIMM29 SUCLA2 TAF1A SVBP FOSL1 POLR1E RHOQ H2AC12 ATXN10 MT1HL1 SPRR2G GOLT1B SMARCA5 SUGP1 VPS45 TMEM230
ZC3H18 GTF2H2 ZMAT5 NOC3L UBE2D3 SNRNP35 ATP6V0B UTP14A NUMA1 EGR2 NOP9 NOTCH2NLA DCTN3 PTTG1 CHORDC1 SHQ1 H2AC6 H2BC26 IPO13 POP4 PCF11 GGTLC1 ELP2 DPH3 TBL1XR1
YAE1 AKIRIN2 KRTAP10-9 SFSWAP PRPF6 ELP1 RPN2 OTOP1 GAK COG3 LCE2C FABP5 COX19 ZNG1C ZNF593 RMP24 DENR RBMX2 UQCRH FAM86C1P HNRNPM PELP1 ELP3 KRTAP9-2 NOB1
ZNHIT3 GEMIN2 MED30 SUGT1 TGIF1 DPAGT1 PABPN1 UBE2V1 FKBP1A SYF2 SNAPC4 POM121C DNAJC8 TUBA3D PLRG1 SRP14 TXN GTF2F1 THAP5 SKA3 AURKA RPP30 ZNF335 EWSR1 RBM39
TEX10 ORC3 USP37 NONO CHCHD3 NFYB EIF5B EIF1 RABL2A ATP6AP1 HAUS8 KRTAP5-5 HMGCS1 POLD3 POP7 GNB1L MPRIP SDHC SLC25A28 C12orf75 RTTN PNISR RAD1 HDAC3 FRG2C
DAP CTAGE9 INTS5 CD3D UBA5 HEPN1 MCM4 HJURP POLR1D MRPS10 INTS12 NOLC1 THOC1 SNRNP40 CTAG1B DHPS ANAPC11 TPI1 ZNF141 ICE2 ALG13 ZNF143 DRD5 HSPA5 ADAT3
ELP5 SMC2 INTS1 ZNF486 BRI3 RRP36 PRDM10 HNRNPF RAMAC ARPC3 FAM32A CD8B POTEE GAR1 CXCL2 BRD4 SF3B1 NOM1 MED9 COPG1 HIKESHI SENP6 EIPR1 MED10 MED29
TAF2 WDR55 FAR2 CRIPTO H3C14 RNMT RBM42 DSTN NELFB VPS72 LETM1 STRADB DDX59 XAGE3 PPP4R2 DEFB4A RBM8A MRPL34 RFT1 MRPL36 ADAR CCNL1 NOP53 LLPH UBE2C
SRRM1 BRAP BMPR1A CENPA HK2 NT5DC1 ACTR6 TUBG2 HIGD2A EAPP RNPC3 ACER1 MIS18BP1 IFNA21 RGP1 VPS53 TMEM183A PRB4 UBE2NL RAD52 NAA25 KLRC2 C2orf76 NFE2L3 POLR1G
ATP1A1 OSBP KRTAP4-11 BUB1 CPSF4 BACC1 TSEN2 INTS3 RINT1 ATP5MC2 CNTNAP3B ESS2 EIF3G FTSJ3 TCOF1 ESF1 KRTAP5-8 EIF2S3 GPSM3 CNOT7 KRT83 TVP23C-CDRT4 H2BC8 TAMM41 SMG5
GSTA5 TNPO1 IGLON5 MIX23 METTL16 ATP5F1A SLC25A38 PSMC1 RBM10 LSM10 GTF2A1 ASH2L BRD7 VRK1 PTMS PCID2 RPN1 OGDH RPP40 CMC1 NUP88 AIRIM H2BC5 BNIP1 PSMC4
DHRSX MED14

Cells: KYSE-520 (Cancer Cell Line)
Setup: Timecourse, 14 Days
Phenotype: cell proliferation
